# MGS216 C2c12 myotube p68p72 knockdown v control GSE5305

Organism: Homo sapiens
Source: Enrichr library SysMyo Muscle Gene Sets
Set type: genes differentially expressed in disease samples or models against controls
Resource: http://sys-myo.rhcloud.com/

Down-regulated or lower (300):
ACAA2 ACOT2 ACSL1 ACTN2 ACTN3 ADSS1 AI464131 AKR1B7 ALPK3 ANGPTL6 ANKRD1 ANKRD2 ARPC5L ARTN ASNS ATF3 ATF5 ATF6 ATP1A2 ATP2A1 ATP2A2 AVPI1 BAG1 BAIAP2L1 BC051019
BCAT1 BCL6 BEX1 BHLHE40 BRD7 CACNA1S CACNB1 CAPN1 CAR6 CAV3 CCDC107 CCDC86 CCN2 CCNDBP1 CD24 CDC42SE2 CDIPT CDSN CEBPB CEBPD CHCHD10 CHI3L1 CHKA CHPT1 CHRD
CHRND CHRNG CITED2 CKM CLIC3 CLN8 CLPB CLYBL COQ10A CORO6 COX6A2 COX7A1 COX8BP CPEB2 CRELD1 CRYM CSRP3 CTH CTRB1 CTSF CYB5R1 DDIT3 DDRGK1 DEB1 DHRS7
DLD DNAJA3 DNAJB9 DNM2 DPEP1 DPH5 DPT DUSP1 DUSP14 DUSP8 DYSF EGLN3 EHD1 EIF3C EMP2 ENPEP EPRS1 ERO1A EVI2A EXTL1 F11R FADS3 FAM174A FARSB FBXW7
FEM1A FEM1B FEZ1 FGF21 FGFRL1 FN3K FSTL3 FTSJ3 FXYD6 GABRR2 GADD45A GALNT6 GARS1 GATM GDF15 GDNF GFM2 GHITM GLCE GLRP1 GOT1 GPHN GTPBP2 GYG1 H1-2
H2BC4 H4C9 HAGH HEBP1 HERPUD1 HIST2H3C2 HK2 HRC HSPB7 IARS1 IGF2 IK IL6ST IMMP2L ITGB1BP2 ITGB2 ITM2A KCTD9 KLF4 LARS1 LDB3 LEPROTL1 LMAN1L LONP1 MACROD1
MAD1L1 MAPKAPK5 MB MEF2C METTL22 MIB2 MICU1 MPI MRPL32 MTG1 MTHFD2 MTTP MUSTN1 MVP MYBPH MYC MYH8 MYL2 MYL4 MYOM1 MYOM2 MYOZ2 NAV2 NFU1 NGRN
NHP2 NPNT NRBP2 NUDT8 NUPR1 OSGIN2 OSTF1 OTUB2 P2RX3 PACSIN3 PBXIP1 PCCB PCGF6 PCK2 PEX14 PEX3 PFKM PGAM2 PHF10 PHGDH PHOSPHO1 PHYHD1 PKP2 PLA2G2E PLA2G6
PLK2 PMAIP1 PNO1 PNPLA8 POPDC3 PORCN PPP1R15A PREPL PRMT7 PRXL2B PSPH PSTPIP1 PSTPIP2 PTGDS PTGS2 PTPN22 PTTG1IP PVR PYGM RAD23A RARS1 RASSF7 RBM38 REEP1 REEP5
REEP6 RILPL1 RMDN1 RNF185 RNMT RPF1 RPF2 RRP12 RTN2 RYR1 SAMD8 SARS1 SCARB2 SEC61A2 SESN2 SFT2D2 SGK1 SHMT2 SLC16A1 SLC16A6 SLC1A5 SLC25A33 SLC2A4 SLC3A2 SLC40A1
SLC4A3 SLC6A9 SLC7A5 SMPDL3B SMPX SMYD1 SORBS1 SOX11 SPART SPSB2 SRPK3 STBD1 STEAP1 SUOX SYT12 TAC4 TACC2 TARS1 TARS2 THOP1 THUMPD3 TM6SF1 TM9SF2 TMEM126A TMEM140
TMEM62 TNNC2 TNNI2 TNNT3 TPD52L1 TPM3 TRIB3 TRIM35 TRIM54 TRIT1 TSC22D3 TTC7B TXLNB UGP2 UQCC1 USE1 USP2 VLDLR WARS1 WDR45 WDR74 YPEL3 ZDHHC16 ZFP622 ZSWIM7

Study: GSE5305
